K562 S-RUXOLITINIB 100NM 24H
Homo sapiens, Enrichr library Sciplex Drug Perturbation Signatures 2025

Set type: genes differentially expressed after treatment with a drug or compound
Resource: https://jaspar.elixir.no/

Up-regulated or higher (499):
SNRPC, SLC38A5, URM1, SRBD1, GDE1, MAP4, DOCK2, PHYKPL, SSH2, RABGAP1, FKBP14, KIF13A, RNF121, ADAM10, ARHGAP18, LARP1B, CAPZB, USP47, EIF4G3, ARHGEF12, AHI1, SEL1L, MKLN1, HSP90B1, CDC25C,
ATP2B4, IGF1R, FBXO34, ARL13B, ADGRL1, FEZ2, TMOD1, AURKA, PPM1H, SLC25A13, HERC1, EFL1, SMC4, YTHDF2, TMEM87A, NSMAF, FAM78A, LIMS1, SLC38A2, ARID3A, DNAJC1, TRPS1, ATL2, PDCD11, CD2AP,
ATP2B1, CTDSPL2, HNRNPD, PHKA2, BTRC, FAM222B, OSBPL11, MTREX, MINDY2, NAPG, RAI14, WWOX, BMPR2, RETREG3, SESN2, ZHX3, HPS1, BLTP2, APOLD1, NLK, ZFR, ABL2, CPED1, TBL1XR1, AFG2A,
BUD23, TNRC18, PHIP, NEK7, LUC7L2, CDC7, NMU, TSG101, TARBP1, ASH1L, MBNL2, IP6K2, SLCO2B1, SORT1, ZNF407, CPSF6, MIB1, CNKSR3, HIP1, PLSCR1, SLC2A3, LRRC61, EEF2K, ATP11A, TFDP2,
ATP11B, CARHSP1, TMEM192, PLEKHH2, TNNT1, UBE2N, PPP1R21, PPP2CB, SREBF2, CA8, TMEM120B, DMD, SNX25, ACACA, DCAF6, ARID4B, GFRA1, COP1, RREB1, MTDH, ABCC5, NBEAL1, RBMX, EIF4B, HNRNPC,
ATG5, MSRA, SRGAP2, HECTD1, ATP9B, MAP2K1, RBFOX2, JARID2, ZFAND3, SETD5, LPIN2, PEX14, TBL1X, ZCCHC7, ZMYM4, DDX46, HBZ, ATP1B3, AFTPH, PCSK6, MAP7, TOP6BL, MAML2, TET3, IFNGR2,
AKNA, TBC1D23, GPSM2, SNU13, SMG6, TTLL10, MLLT10, KMT2E, CEP170, PKM, MIGA1, UBAP2, FHIT, SPNS1, TGFBR1, SQSTM1, RCOR1, TUSC3, RFX2, RAB22A, LARP4B, CREB3L2, PCMT1, CMC1, EMP2,
TFRC, RAB3GAP1, RHAG, RAB11FIP1, CEP85L, TRIB3, SELENOI, ANK1, IQSEC2, UFD1, RNF24, TGFBR3, ZNF618, DNMT1, HADHB, MFSD2B, GET1, CMSS1, DNAJC11, TXNDC12, GSR, FARS2, RFX7, DSCAM, TRIM27,
NSD2, GAB2, ELP4, TTC17, ATXN7, SLC39A11, CHIC2, IPO11, ARPP19, PBRM1, GABRG3, EVI5, RELN, MBOAT2, UBE2L3, ATAD2, PIP5K1B, IMMP2L, FSCN1, ASXL1, STAU2, SLX4, MYO9A, RBM41, KPNA6,
ATP6V1D, IGF2BP1, BICD1, BRIP1, RC3H2, MAP3K5, AAK1, VPS13B, SLC2A13, LGALS8, INTS7, SMYD3, CELF1, ZNF638, CUL4A, BAIAP2, CEP290, GIGYF2, GOLGA2, PLA2G12A, ZNRF3, CBFA2T2, GALK2, BCR, RNF215,
KIF1B, TMEM245, SEC24D, EZH2, SPI1, SP3, STAT3, PLEKHA2, ATM, KDM2A, CDH12, STK24, MED13L, ATP2A2, BMPR1A, ARFGAP3, FAM13A, BMP2K, DNAJB14, FBXO9, UBA2, PROS1, IPO9, XRRA1, CD53,
RAPGEF1, PBX3, ZBTB35, LONRF2, AP2A2, TOP2A, ADCY7, XRN1, PIAS1, SLC25A23, IKZF1, FNDC3B, KCNK5, ZNF706, GDNF, TCEA1, SRPK2, TNFAIP8, KMT2C, FIRRM, DPY19L4, INTS1, WDFY1, ADD3, PIP5K1A,
UTP20, LONP1, GLG1, SOX6, SCN9A, MBD5, MAPK1, ACER3, GOLGA4, PCNT, BCL6, MARCHF3, SIPA1L1, KCNQ5, HADHA, NUP153, KRT19, NCLN, ZRANB3, GOLPH3L, PEAK1, CALB1, TASP1, MAP1B, BPTF,
CLIP2, CASK, ALKBH5, SEPTIN6, PIP4K2A, QKI, PHF21A, ADAMTS14, PABPC1, RILPL1, VPS54, NOSTRIN, POLH, MANBA, IGF2BP3, RBM33, EPB41, SND1, ANKS1A, ANAPC16, CCNY, WNT5B, ZFYVE28, UPF3A, ZNF146,
RPTOR, CDK19, SARS2, NOP14, ARHGAP42, PAPOLA, MYO18A, CA3, BLM, TOX4, RTN4, CDC42EP4, LASP1, WDR27, ELP2, MFSD11, RASSF3, KNL1, NEBL, ZNF251, TMEM63A, DIAPH3, TRAK1, MKNK1, APTX,
DNAH14, FOXP1, SLC5A3, CENPC, DLG1, TMBIM1, STIM1, MPZL1, NF1, GPD2, INVS, TMEM63B, LUC7L, PIGK, ZBTB38, CIAO2A, NR3C1, ASXL2, CLIC4, AARS1, NCAPG2, HP1BP3, CENPP, RANBP9, THUMPD2,
ANKRD28, TOP1, PKN2, N4BP2L2, FAM13B, BOLA3, SLC25A36, PRKCA, METTL15, GFPT1, LRBA, PRELID2, PSMD5, TULP3, ZEB2, MAP3K2, POLR2E, MICAL2, NCOA3, CEP350, SAMD4A, HSPA9, SLC33A1, ATXN7L1, DUSP16,
ANO6, NOL10, SBNO1, FAM178B, CD163L1, TAF8, COMT, KATNIP, FAM174B, RTCB, RNASE3, ARID1B, MARK2, MAP4K3, TAC4, STAU1, EMC3, PHLPP1, USP8, RPN2, MAPK8, SIPA1L3, ZBTB20, CREB1, CDK13,
KNOP1, NFAT5, SLC3A2, H2AC6, GALNT15, ARHGAP24, DDB1, SPCS2, CMIP, ESRRB, ITGA5, TRAPPC9, HERC2, SCMH1, NOL4L, TBC1D5, BACH2, GATAD2B, PKN1, CUX1, PRR14L, ATP6V0A2, SRP54, FYCO1, THAP12,
CRADD, TMEM165, LTAP1, OPHN1, CLOCK, GLCCI1, DOCK8, AMN1, RUNX1, LCOR, CLIC1, JMJD1C, GMPS, C2CD2, EPC2, RNF217, PUS7, APBA2, TSEN2, MBNL1, TNIK, ITGAV, MYO18B, AK1

Down-regulated or lower (498):
ABCA3, ABHD3, ACAP2, ACBD6, ACO2, ACSL3, ACTN4, ADAMTS3, ADGRE5, ADGRV1, AFF1, AFG3L2, AGO1, AGO3, AHCTF1, AIG1, AKIRIN1, AKR1C1, AMOTL1, ANK3, ANKRD17, APOE, ARF4, ARFGEF2, ARHGAP21,
ARID2, ARIH1, ASH2L, ASNS, ASPH, ATAD3A, ATF5, ATG10, AXIN1, B3GALNT2, BAZ1B, BAZ2B, BCL2L1, BRAF, BRCA1, BRD4, BRIX1, BSG, CALU, CANX, CAPN2, CAPNS1, CAPZA2, CASC3, CASP8,
CAVIN1, CCDC14, CCDC57, CCND3, CCNI, CCT3, CD44, CD55, CDCA2, CDKAL1, CELF2, CENPB, CEP192, CERS6, CHCHD3, CHD1, CHD4, CLASP1, CLINT1, CLTC, CNTNAP2, COASY, COG5, COMMD1, CORO2A,
COXFA4, CPQ, CREB3L1, CRKL, CSE1L, CSNK2A2, CSPP1, CTBP2, CTCF, CTDSPL, CTSC, CUL3, CUL4B, CUL5, CUTA, CYB561, CYB5B, CYFIP1, DBF4B, DCAF10, DCAF5, DCHS2, DDOST, DDX42, DDX54,
DDX56, DHDDS, DHX15, DHX30, DIAPH1, DIP2B, DNAJC10, DNAJC6, DNAJC9, DNM1L, DPM1, DST, DYNC1H1, E2F3, EGLN1, EIF2AK1, EIF2B3, EIF3A, EIF3J, EIF4G1, EIF4G2, EIF5, EIF5B, ELF2, ELOF1,
ELOVL5, ENO1, ENOSF1, EPN2, ERI3, ETNK1, EZR, FAF1, FAM168B, FAM234A, FANCA, FANCD2, FANCI, FASTKD1, FAU, FBXL13, FBXO11, FBXW7, FCHSD2, FDPS, FGF13, FNBP4, FRRS1, FTL, G3BP1,
GALNT1, GAPDH, GART, GATAD2A, GDI2, GFOD1, GLYR1, GMDS, GNB1, GPCPD1, GSE1, GTF2F2, GTF2H1, HARS1, HBG1, HBG2, HDAC2, HDAC3, HEATR1, HEATR5B, HIBADH, HIC2, HIPK2, HLCS, HMBOX1,
HMGCS1, HNRNPR, HNRNPUL1, HSP90AA1, HSP90AB1, IMMP1L, INO80, INSIG1, INTS9, IPO7, IQGAP1, IREB2, ISYNA1, JUP, KANSL1, KAT6A, KCTD11, KDM1A, KDM3B, KDM6A, KHDRBS1, KIAA0513, KIDINS220, KIF20B, KIFC3,
KLHDC10, KLHL23, KLHL8, KPNA1, KPNA4, KYAT1, LARP1, LDLR, LETMD1, LIN28B, LIN9, LMBR1, LMTK2, LRIG2, LRPAP1, LRRFIP2, LSM14A, MACF1, MAGT1, MAP4K4, MARCHF6, MARK3, MAST2, MAZ, MCM4,
MDN1, MED15, MEF2C, MFGE8, MFN2, MKI67, MLXIP, MON2, MRPL13, MRTO4, MSH3, MTCL2, MTERF1, MTHFR, MUSK, MYCBP2, MYO1D, MYO3B, NAA25, NBAS, NBEAL2, NCAM2, NCAPD3, NCKAP1, NDC1,
NDE1, NDUFAF6, NECTIN2, NEMF, NF2, NFATC3, NFX1, NLRP1, NMT1, NONO, NPM1, NRDC, NRF1, NSMCE2, NT5C2, NUCKS1, NUFIP2, NUP155, NUP210, NUP214, NUP54, OLA1, OPA3, PA2G4, PAFAH1B1,
PAFAH1B2, PCGF5, PCM1, PCNP, PCSK7, PDCD6IP, PDE4D, PDE8A, PDIA3, PDSS2, PHACTR4, PHAF1, PHTF1, PI4KA, PIK3C2A, PIK3CB, PITPNA, PKIB, PKP4, PLCD1, PLIN3, PNISR, POLK, POLR2B, POM121,
PPFIA1, PPP1R12A, PPP2R2A, PPP2R5C, PPP2R5E, PPP6R3, PRDX1, PREPL, PRKAR2A, PRKD3, PRKX, PRMT5, PRRC2A, PRRC2C, PSMA1, PSMB1, PSMB2, PSMD2, PSME4, PTEN, PTK2, PTK2B, PTPN7, PTPRS, PUS7L,
QSER1, R3HDM1, RAB10, RAB27B, RABEP1, RAD9A, RANBP10, RBL1, RBM6, REPS1, RERE, REV3L, RHEB, RMDN1, RNF168, RNGTT, RO60, ROCK1, RPL15, RPL19, RPL28, RPL29, RPL31, RPL32, RPL35A,
RPL8, RPLP1, RPS16, RPS18, RPS2, RPS21, RPS24, RPS5, RPS7, RPSA, RSF1, RTN3, SACK1A, SAMSN1, SCARB1, SCD, SCFD2, SEC13, SEC24B, SERBP1, SERP1, SETD2, SETX, SFXN5, SH2B3,
SH3D19, SHCBP1, SINHCAF, SLC16A1, SLC1A5, SLC25A1, SLC25A37, SLC25A5, SLC2A1, SMARCA2, SMC6, SNX29, SPATS2L, SPIDR, SPRED2, SRMS, SRP72, SRPK1, SRSF4, SS18L1, SSBP3, SSR1, ST6GAL1, ST8SIA6, STARD3,
STIP1, STRIP2, STX6, STXBP5, SUPT3H, SUPV3L1, SYAP1, TAGLN2, TALDO1, TASOR2, TBCD, TBCK, TEAD1, TENT2, TET1, TFCP2, TGOLN2, THRAP3, TK1, TLE5, TMEM123, TMEM184B, TMEM41B, TMEM59, TMOD3,
TNKS, TNPO2, TNRC6B, TOMM40, TOP2B, TPI1, TPM3, TPR, TPT1, TPX2, TRA2A, TRAPPC10, TRAPPC12, TRAPPC13, TRIM14, TRIM24, TRIM28, TRIM56, TRIP11, TRPC4AP, TTC3, TTC7B, TUBB, TUBB4B, TYW1,
UBA52, UBA6, UBAP1, UBE2G2, UBE2Z, UBR3, UBR4, UBXN2A, UGGT2, USP32, USP34, USP42, UVRAG, VAPA, VCL, VIM, VMP1, VPS13D, VPS35, VPS35L, VWA8, WAC, WASF2, WDR7, XRCC2,
YDJC, YES1, YWHAB, ZBTB11, ZBTB5, ZC3HAV1, ZC3HC1, ZDHHC20, ZDHHC5, ZFPM2, ZKSCAN1, ZMYND8, ZNF121, ZNF124, ZNF207, ZNF292, ZNF367, ZNF445, ZNF518A, ZNF562, ZNF791, ZNF800, ZSWIM8
